Organism: Homo sapiens
Source: Enrichr library LINCS L1000 Chem Pert
Set type: genes differentially expressed after treatment with a drug or compound
Resource: https://clue.io/

Up-regulated or higher (59):
APBA1, ARIH1, CNOT8, COL4A3, CSK, CTBP2, CXCR5, CYP51A1, DECR2, DMWD, DTX2, EID1, EPOR, HAX1, HBB, HUS1, IBTK, IFI44, IFI44L, IFT81, IGFALS, IGHMBP2, IL12A, IL22RA1, ITSN1,
KBTBD11, KCND3, KCNK5, KDM4A, LONP2, LOXL2, MOG, NPAS1, NPAS2, NPHS1, NPHS2, NQO2, NRP1, NRXN2, OAZ2, P2RY13, PDE4DIP, PHC1, PLIN3, PPFIBP2, PPIA, PRDM5, PRNP, PRPF4, PTPN21,
RNASEH2A, SLC14A2, SYNRG, TALDO1, TANC2, TCF12, TSPAN6, VEGFA, WASHC3

Down-regulated or lower (22):
CCR9, C6orf62, BNC2, EIF1B, BCL7A, CIB2, ALDH18A1, CD33, BCAT2, HSF1, CCL5, EIF1AX, GATA2, EHMT1, CHI3L1, H2AC11, MISP, MAPKAPK5, B4GALT1, ABHD2, MAGEB2, AP3S2

Gene set: CPC006 SW948 6H-fumonisin b1-151.2
